# LJP009 A375 24H-sunitinib-1.11

Organism: Homo sapiens
Source: Enrichr library LINCS L1000 Chem Pert
Set type: genes differentially expressed after treatment with a drug or compound
Resource: https://clue.io/

Up-regulated or higher (82):
AIM2, AKAP8L, APOLD1, ARAP2, ARHGEF2, ARID4B, ASAP2, ASS1, ATF3, BHLHE41, BIRC3, BTG2, CASP10, CCN1, CCND1, CCND2, CDC25A, CDKN1A, COQ8A, CXCL11, CXCL13, DDB2, DUSP1, DUSP5, DYRK3,
EGR1, EGR2, EGR3, FOSL1, GADD45A, GBP1, GNAS, H1-2, H2AC6, H2BC12, H2BC12L, H2BC5, H2BC6, H2BC7, H2BC9, H4C8, HBEGF, HMOX1, HSPA4L, IER2, IER3, IGHD, IGHM, IGL, INSM1,
JUNB, KCNAB1, KCTD5, KRT17, MAP2K3, MT1E, NELL2, NR4A3, NUP98, OLFM4, OXSR1, PDLIM5, PEG3, PIK3CA, PMAIP1, PODXL, PPM1D, PROM1, PRSS21, PTBP2, RCAN1, RGS1, RGS16, RGS2, SERTAD2,
SESN1, SLC30A1, SNX11, SOX9, XK, ZMAT3, ZW10

Down-regulated or lower (83):
ANK3, APEX1, ARHGEF40, BNIP3, BPIFA1, C4BPA, CADM1, CD59, CDK1, CEACAM6, CES1, CFH, COL1A2, COL5A2, COL6A1, CRELD2, CRYL1, CYP4B1, DPYSL3, ENPP2, EPHX1, ERBB3, FCER1A, FGA, FGG,
FTH1, FXYD3, HMGA2, HOPX, HOXA5, HSPA1A, HSPA8, IFITM1, IFITM2, IFITM3, IL1R1, IPO13, KIT, KRT6B, LAMB1, LGALS3BP, MLLT11, NES, NQO1, NREP, NUSAP1, PACSIN2, PCOLCE, PDGFRA, PDIA4,
PGM1, PPIB, PPIC, QPCT, RAB13, RNASE1, RPL31, RRM2, S100A7, S100A9, SCGB1A1, SEMA3C, SFRP1, SFTPA2, SFTPB, SFTPC, SMARCD3, SPARC, SPRR3, SPTSSA, TAGLN2, TF, TFAP2C, TNS3, TOP2A,
TUBA1A, TYRP1, UBE2C, UCHL1, UGP2, VCAN, WNT5A, WWTR1
